Gene list: CPC013 PC3 6H-BRD-K76938712-10.0
Species: Homo sapiens
Database: Enrichr library LINCS L1000 Chem Pert
Set type: genes differentially expressed after treatment with a drug or compound
Resource: https://clue.io/

Up-regulated or higher (40):
ABCA6, ACTL7A, ADCY2, ADH5, ALPK1, APOE, ASS1, ATF1, C5, CA14, CACNA1I, CCL5, CEP76, CHKB, CIB2, CSF2RA, DICER1, DOCK2, EDA, EHMT1, EIF1AX, FOXC2, FRMPD1, GFRA3, GTF3C2,
GYS1, HDAC6, HLTF, HNRNPH3, HSD17B11, ITCH, LRPAP1, MTERF3, NR0B1, NR0B2, PROM1, PTK2B, RAB3GAP1, SLC27A3, SMNDC1

Down-regulated or lower (24):
BTBD7, ENPP1, PMP22, CDKN2A, MAPKAPK2, ANKRA2, ADRA1A, HBB, ATXN7L1, CDC14B, CCR3, ARHGAP33, NPBWR2, POU4F2, IFT122, IFNA14, RARB, IL16, NRCAM, FHL2, FAM234B, ERBB3, EPS8, EED
